Organism: Homo sapiens
Source: Harmonizome dataset Tahoe Therapeutics Tahoe 100M Perturbation Atlas
Set type: drug perturbation
Association: gene-drug perturbation associations by differential expression of gene following drug perturbation
Measurement: gene expression by RNA-seq

Increased expression (100):
FGFR2, LMO7, EZR, SPTBN1, MAML2, EMP1, FTH1, MYOF, POTEF, AREG, EHBP1, GDA, PTPRK, ACTG1, EEPD1, MBNL2, PGK1, FAT1, TJP1, DST, CEACAM5, FTL, HDAC9, SYNE2, ANXA1,
NEDD4L, MYO1E, GMDS, SLTM, CD55, ASPH, SLCO1B3-SLCO1B7, INTS6, CAPN8, SH3RF1, CLDN4, LCN2, DOCK5, SLC38A2, CYP3A5, SLK, CATSPERB, FNDC3B, PPP1R15A, LAMA4, EPS8, UBASH3B, SQSTM1, POF1B, RASEF,
PDLIM5, ZSWIM6, GULP1, VCL, SLC20A2, FRMD5, NCEH1, EFNA5, MARCHF3, FBXO11, ANXA2, NFAT5, YWHAE, SRRM2, ROCK2, EGFR, ATF7IP2, SEPTIN9, RAB7A, KRT19, EFNB2, LOC102724023, SGMS2, MACC1, TNFRSF21,
SMAD3, HMGA1, OSBPL10, CUX1, LPP, KLHL29, PLEC, ITGA3, CDK6, ADAM32, MYO5B, AKAP13, AKAP12, PDE4D, SULF2, CENPF, NAB1, PPP3CA, PCSK5, COBL, KLF5, MPRIP, PSD3, FN1, SYNJ2

Decreased expression (100):
HSP90B1, CTNNB1, HSD17B12, TMSB10, HSPA5, PTMA, EPCAM, GARS1, B2M, S100A6, NPSR1, PDIA4, CD46, INSIG1, AKAP9, CANX, ZNF292, CLTC, COG5, GFPT1, ARL6IP1, AVL9, ESRP1, P4HA1, TPT1,
SERPINB1, FDFT1, XPO1, RPS21, ASNS, ACSS2, ATF5, GOLGA4, SCD, SEL1L, KDM3A, RAB6A, TAF15, TMEM123, RRBP1, TMSB4X, S100A9, EIF1, ACSL1, RAB1A, BIRC6, ZFAND3, DNAJC3, TNFRSF10B, MINDY2,
TNKS, CD2AP, PCBP2, DLG1, ACSL3, HSP90AB1, IFI27, HYOU1, TAF1D, LOC112694756, PDIA6, HMGCS1, C1GALT1, TM9SF3, ANLN, EIF4A2, RPS19, DSCAM, ARCN1, RBM39, MON2, FDPS, PTEN, KMT2C, RPS24,
PIAS1, KMT2A, RPL18, ANKRD17, PNRC1, PPP2R2A, USP34, PDIA3, RALGAPA2, LRBA, RB1CC1, KMT2E, TMF1, GPRC5A, GNAS, CDK19, RPS16, GNAQ, PICALM, RNF43, TNRC6A, ARHGEF12, NBAS, PABPC1, XRN1

Gene set: Megestrol_KATO III
Megestrol perturbation in KATO III cell line (Tahoe Therapeutics)
